Organism: Homo sapiens
Source: Enrichr library RNAseq Automatic GEO Signatures Human
Set type: genes differentially expressed between conditions of a GEO RNA-seq study

Up-regulated or higher (250):
ACOT7, ACSL5, ACTN1, ADAP2, ALDH4A1, ANLN, ANP32E, APBB1IP, APLP2, APOBEC3B, ARAP3, ARHGAP11A, ASF1B, ASPM, ATAD2, AZI2, B4GALT5, BAZ1A, BOLA2B, BRCA1, BRCA2, BUB1, BUB1B, C1orf162, C1QBP,
C1QC, CBX1, CCDC86, CCNA2, CCNE1, CCR1, CCR2, CD300C, CD4, CD68, CDC25A, CDC45, CDCA2, CDCA5, CDK1, CENPF, CENPM, CENPN, CENPU, CENPW, CEP72, CFD, CIP2A, CKAP2L, CKS1B,
CLEC5A, CLEC7A, CLSPN, CLU, COLGALT1, COMMD9, COTL1, CPD, CSF1R, CST3, CSTA, CTD-2116N17.1, CTSD, CTSS, DDX21, DEPDC1, DEPDC1B, DHFR, DLGAP5, DMXL2, E2F2, E2F8, ECE2, EEF2KMT, ELANE,
EME1, EMILIN2, EML4, ERCC6L, ESCO2, EXO1, FAH, FANCA, FANCD2, FANCI, FCGR3A, FCGRT, FCN1, FNDC3B, FOSL1, FOXM1, FUCA2, FUT4, FYB1, GEMIN4, GINS1, GSTO1, H1-5, H2BC13, HASPIN,
HGH1, HMBS, HRH2, ID1, IFI30, ISY1-RAB43, KIAA0930, KIF11, KIF14, KIF15, KIF18A, KIF23, KIF24, KIF2C, KIF4A, KMO, KNL1, KPNA2, LCP1, LIG1, LMNB1, LRPAP1, LRRC37A9P, LRRC45, LSM4,
LYAR, LYZ, MAD2L1, MCM10, MELK, MND1, MNDA, MPEG1, MPHOSPH6, MRC1, MRPL58, MRPS26, MS4A4A, MS4A7, MSR1, MTFR2, MYBBP1A, MYBL2, NAIP, NCAPG, NCAPG2, NCAPH, NCEH1, NCF2, NDC80,
NEIL3, NLN, NLRC4, NME1, NSF, NUF2, NUSAP1, OIP5, ORC1, OTULINL, P2RY1, P2RY2, PCLAF, PDSS1, PGP, PKMYT1, PLK4, POLQ, POLR3H, PPBP, PRC1, PRTN3, QSOX1, RAB31, RAD51,
RAD51AP1, RAD54L, RECQL4, RGPD2, RNASE2, RNASE6, RNPEP, RP11-424C20.2, RP11-497H16.7, RP3-461F17.3, RRM2, RUMY2, SAPCD2, SERPINB10, SERPINB2, SHCBP1, SIGLEC14, SIGLEC16, SIRPB2, SKA3, SLC25A10, SLC31A1, SLC36A1, SLC4A7, SLC8A1,
SMAD6, SMC2, SNRNP25, SNTB1, SNX18, SNX27, SPDL1, SRXN1, STAB1, STARD5, STEAP3, STIL, STS, TACC3, TANGO6, TCF19, TCN2, TEDC2, TET3, TFDP1, TGIF2-RAB5IF, TICRR, TK1, TLR4, TMEM106C,
TMX1, TOP2A, TPX2, TRAIP, TRIP13, TTC13, TTF2, TTK, TTLL12, TTLL4, TUBB, TYMS, TYROBP, UBE2T, UHRF1, USP31, VCAN, VSIG4, WDR5, XRCC4, XYLB, ZNF106, ZNF367, ZNF438, ZWINT

Down-regulated or lower (250):
LCAT, RP11-561B11.2, RP11-465B22.3, MAPKBP1, PDE4C, MYOM1, TRAF4, SPRY1, LATS2, MTURN, GTF2IRD2, AC129778.2, NHSL3, SESN1, TCP11L2, EFNA1, DDAH2, H4C15, DUOX1, EFNB1, MAML3, CH507-42P11.8, SPRY2, BMF, IL20RB,
FAM222B, HMCES, TSC22D1, ZFP28, RAB39B, CHAC1, CRIM1, VMAC, ISG20, GATAD2B, AKAP12, NOG, ACOXL, IRGM, RAB2B, ATF7, JUP, DNMBP, SMIM3, RP11-330H6.5, DAAM1, PREX2, APOBEC3D, AGO2, KLHL6,
RP11-235E17.2, AGAP2, RNF220, EHD2, CADPS, MCF2L, KAT6A, SEC61A2, AL513122.1, NEUROD2, HECTD4, UPK3BL1, ITGA3, RGS20, RP11-10L12.1, RP11-849F2.7, H2BC19P, DUSP8, IL11, PIK3IP1, C2orf15, ZNF264, ABCB1, OR51E2, SETBP1,
MAX, FAM153B, JADE2, ADGRG1, SMARCA2, GCNA, LRRFIP2, PPP1R16B, NFIL3, AKAP8L, DDIT4, AEBP1, NPAP1P3, RP11-574E24.3, NKPD1, CALCRL, UBE2FP1, CTD-2521M24.13, TMEM217, FMO3, NFAT5, BCO2, RP11-529K1.3, BCRP2, WNT9A,
POU5F1B, TENM4, SLC35E2A, SLC60A1, SH3RF1, ACSM2A, MPIG6B, TNRC6B, SH3GL1P1, GRAP, APOBEC3F, SEMA3D, CASZ1, LYG1, PCDHB11, NIFKP4, TMEM198B, MYO15B, CD300LG, SQSTM1, USP27X, SYNJ2, CRLF2, RASAL3, MEF2D,
NMT2, CTC-435M10.3, SHANK3, RAB15, RP11-468E2.2, XYLT1, ABHD4, ZSCAN22, RP11-46A10.8, RP11-437B10.1, CASTOR3P, CCDC17, TNFRSF12A, LUZP1, HDAC5, SSBP2, SDE2, DNAL4, AC008686.1, CLBA1, ALDH8A1, SLC9A5, RP11-57K17.1, RERE, HNRNPH1P1,
DUSP10, SCRG1, RP4-569D19.5, C19orf81, RHOJ, GBP2, LIAT1, SCN2B, MAST4, CDRT4, ZBTB16, ANKS1B, ZNRF1, MXD4, AC255361.1, TSC22D3, FBXW4P1, CTD-2026D20.3, NBPF14, TOX, CNNM4, AS3MT, HMBOX1, RP4-814D15.2, CHURC1-FNTB,
AC136352.3, CSNK1D, ADM2, ZC3H12C, DYRK1B, USP11, SHF, C11orf68, UBE2Q2P1, DYNLT1, AL360294.1, ABCD4, ZBTB8A, ADCY6, FGFR2, TMEM91, ZFYVE1, ZFTA, CD160, GABPB1, KIF13B, TLCD3B, WDR19, CNN2P9, SAFB2,
RP11-381O7.3, H1-12P, KIF26B, GRID2IP, NEU4, CD99P1, NPIPA3, SLC4A5, DNAI4, STARD9, EMCN, PEAK1, SYT11, AC093838.4, ZNF321P, ASS1P1, PLA2G6, CIRBP, GDPD1, SORBS1, KATNAL1, GNRHR, CD9, RBM5, SLC35D2,
AC073072.1, RHOH, CTD-3105H18.14, MECP2, RP11-468E2.1, PLA2G10, RAPGEF2, DUSP28, H2AC6, TOB2, CA14, LAMA1, DUSP14, RP11-287D1.3, P3H2, HBP1, RPL21P135, ZNF497, NR4A1, UBE2H, FMNL1, CLSTN3, RP11-723O4.6, ZDHHC1, SPTAN1

Set: Increased Stemness-Genes Bcl-2 Venetoclax GSE131422 1
Study: GSE131422
